HYCC1
Homo sapiens, CM4AI KOLF21J CRISPRi Gene Perturbation Atlas, Harmonizome

Up-regulated genes (266):
ABCC12, ACOX2, ACP3, ACP4, ADAM29, ADRA2B, AGAP2, ALG10B, ALG6, AMER2, ANKRD18B, ANKRD30A, ANKRD63, APOBEC3C, ARFIP1, ARL4C, ARL8B, ART4, ASIC3, BAHD1, BMP5, BRD10, C11orf87, C17orf114, C17orf78,
C3orf22, C9orf152, CAB39, CACNB2, CALR3, CAMK2A, CARD9, CATSPERT, CCDC122, CCDC87, CD300E, CD53, CD99, CDC50B, CEL, CELA3A, CELF6, CER1, CETP, CFAP45, CFAP97D1, CHRD, CHRNA6, CIMAP1B, CLEC6A,
CLIC2, CSNK1E, CSNK2A2, CTAG2, CTNNA2, CXCR2, CYP2C19, DAPL1, DDX47, DENND11, DMWD, DNAJC5G, DNASE2B, DPM1, DRC11L, DRGX, DUSP26, DUSP29, EFCC1, EGFR, ELOVL2, EOMES, FAM117B, FAM185A, FETUB,
FKTN, FMO1, FMOD, GABRA4, GHR, GLRA1, GMFB, GOLGA6B, GREM2, GSG1, GSK3A, GSTM5, GTF3A, GTSF1, HAO2, HAS1, HBG2, HHATL, HHLA2, HMGB2, HPS5, HRH1, HSPA2, HTR3E, IFITM5,
IFT52, IKBIP, IL15RA, IQGAP1, IRX1, KCNA1, KCND3, KCNH6, KCNJ4, KLHL29, KRT20, KRTAP5-10, KY, KYAT3, LAMB3, LCNL1, LDHC, LGALSL, LIMK2, LINGO2, LMAN1, LOC124906010, LRG1, LRIT3, LRP12,
LRRC20, LRRC4, LRRC73, LY86, LYLDT1, MAGEA6, MAMDC4, MAP3K21, MAS1, MDH2, MED13, MED18, MESD, MFAP4, MKRN2OS, MORC1, MPC1, MPPED2, MS4A3, MUC1, MYH13, MYH7, MYPN, NANOGNB, NDST2,
NHLRC3, NHLRC4, NLRP14, NME7, NPC1L1, NPPA, NYX, ODAPH, OOSP1, OPRK1, OR10AG1, OR2AT4, OR6B1, OR8J1, OSR2, PAX7, PCDHA13, PDCD1, PDILT, PEX12, PGLS, PHKG1, PHOX2A, PITX3, PKDREJ,
PLPP4, PNPLA1, POR, PPIAL4C, PRKX, PRM1, PRSS37, PRSS57, PTGDR2, PTH, PTH1R, RAB40AL, RAB44, RAMAC, RAVER2, RBBP8NL, RBM44, RBM7, RGCC, RIBC1, RNASE6, RP1, S100A3, SDCBP2, SERINC2,
SERPINB2, SERPINC1, SERTAD2, SETD1A, SFTA2, SH2D1A, SIGLEC16, SLC22A16, SLC25A41, SLC32A1, SLC35A5, SLC35F5, SLC38A3, SLC38A8, SLC51A, SLC5A9, SMIM22, SOX30, SPAG6, SPATA22, SPHKAP, ST18, SUSD4, SYT5, SYT9,
TAF7L, TAF9B, TAPBP, TAS2R5, TAS2R50, TBKBP1, TDO2, TERB1, TFF2, THSD8, TKTL1, TLDC2, TMCO2, TMEM275, TMEM70, TMEM71, TMEM72, TMPRSS12, TNRC6C, TPX2, TRIM77, TSPAN13, TSPAN19, TTLL8, TUBB8,
UBN2, VCX3B, VSX2, VWA3B, WDR64, ZAR1, ZNF155, ZNF319, ZNF365, ZNF551, ZNF560, ZNF563, ZNF600, ZNF618, ZNF705G, ZSCAN4
